BRD-K64634304_Retinoic acid_HT29_6.0_h_40.0_um
Homo sapiens, Harmonizome dataset LINCS L1000 CMAP Signatures of Differentially Expressed Genes for Small Molecules

Set type: small molecule perturbation
Association: gene-small molecule associations by differential expression of gene following small molecule perturbation
Measurement: gene expression by L1000 assay

Increased expression (6):
ANXA1, EMX2, HMOX1, IGF2BP3, IGFBP7, MLF1

Decreased expression (14):
1060P11.3, ABHD2, ACTA2, AGR2, CXCL8, DKK1, G0S2, ID2, PTGS2, SPRY2, TSPAN8, ZBTB18, ZKSCAN1, ZMAT3
